Organism: Homo sapiens
Source: Harmonizome dataset CMAP Signatures of Differentially Expressed Genes for Small Molecules
Set type: small molecule perturbation
Association: gene-small molecule associations by differential expression of gene following small molecule perturbation
Measurement: gene expression by microarray

Increased expression (98):
- ACTC1 (actin alpha cardiac muscle 1)
- ADCY7 (adenylate cyclase 7)
- AHSA1 (activator of HSP90 ATPase activity 1)
- ARNT2 (aryl hydrocarbon receptor nuclear translocator 2)
- ATP6AP2 (ATPase H+ transporting accessory protein 2)
- BAAT (bile acid-CoA:amino acid N-acyltransferase)
- BLZF1 (basic leucine zipper nuclear factor 1)
- CCR5 (C-C motif chemokine receptor 5)
- CCT8 (chaperonin containing TCP1 subunit 8)
- CD22 (CD22 molecule)
- CD52 (CD52 molecule)
- CDK20 (cyclin dependent kinase 20)
- CLCN7 (Cl-/H+ antiporter 7)
- CLSTN3 (calsyntenin 3)
- COL17A1 (collagen type XVII alpha 1 chain)
- COL3A1 (collagen type III alpha 1 chain)
- CPZ (carboxypeptidase Z)
- CTH (cystathionine gamma-lyase)
- DMBT1 (deleted in malignant brain tumors 1)
- DMRT1 (doublesex and mab-3 related transcription factor 1)
- DNAJA1 (DnaJ heat shock protein family (Hsp40) member A1)
- DNAJB1 (DnaJ heat shock protein family (Hsp40) member B1)
- DNAJB4 (DnaJ heat shock protein family (Hsp40) member B4)
- DUSP1 (dual specificity phosphatase 1)
- EDRF1 (erythroid differentiation regulatory factor 1)
- EFHC2 (EF-hand domain containing 2)
- FBN2 (fibrillin 2)
- FBXO21 (F-box protein 21)
- GABARAPL1 (GABA type A receptor associated protein like 1)
- GCNT3 (glucosaminyl (N-acetyl) transferase 3, mucin type)
- GNA15 (G protein subunit alpha 15)
- GNAQ (G protein subunit alpha q)
- GRAMD1B (GRAM domain containing 1B)
- GVINP1 (GTPase, very large interferon inducible pseudogene 1)
- HFE (homeostatic iron regulator)
- HMOX1 (heme oxygenase 1)
- HNRNPD (heterogeneous nuclear ribonucleoprotein D)
- HOXC4 (homeobox C4)
- HSPA1A (heat shock protein family A (Hsp70) member 1A)
- HSPA4L (heat shock protein family A (Hsp70) member 4 like)
- HSPA6 (heat shock protein family A (Hsp70) member 6)
- HSPB8 (heat shock protein family B (small) member 8)
- HSPH1 (heat shock protein family H (Hsp110) member 1)
- HUWE1 (HECT, UBA and WWE domain containing E3 ubiquitin protein ligase 1)
- ICAM1 (intercellular adhesion molecule 1)
- ID4 (inhibitor of DNA binding 4)
- IDS (iduronate 2-sulfatase)
- IL11 (interleukin 11)
- IL6ST (interleukin 6 cytokine family signal transducer)
- IL7R (interleukin 7 receptor)
- KCNF1 (potassium voltage-gated channel modifier subfamily F member 1)
- KCNH2 (potassium voltage-gated channel subfamily H member 2)
- KCNJ2 (potassium inwardly rectifying channel subfamily J member 2)
- KRT6A (keratin 6A)
- LRRK1 (leucine rich repeat kinase 1)
- MIER2 (MIER family member 2)
- MMP16 (matrix metallopeptidase 16)
- MTMR1 (myotubularin related protein 1)
- MUC8 (mucin 8)
- MYBPC3 (myosin binding protein C3)
- NDUFA2 (NADH:ubiquinone oxidoreductase subunit A2)
- NEAT1 (nuclear paraspeckle assembly transcript 1)
- NFIB (nuclear factor I B)
- NRF1 (nuclear respiratory factor 1)
- OSGIN1 (oxidative stress induced growth inhibitor 1)
- OXTR (oxytocin receptor)
- P4HA2 (prolyl 4-hydroxylase subunit alpha 2)
- PBX2 (PBX homeobox 2)
- PCSK6 (proprotein convertase subtilisin/kexin type 6)
- PDE4B (phosphodiesterase 4B)
- PDZD2 (PDZ domain containing 2)
- PGGHG (protein-glucosylgalactosylhydroxylysine glucosidase)
- PIP5K1A (phosphatidylinositol-4-phosphate 5-kinase type 1 alpha)
- POU5F1B (POU class 5 homeobox 1B)
- PRDM1 (PR/SET domain 1)
- PRKCE (protein kinase C epsilon)
- PTGS2 (prostaglandin-endoperoxide synthase 2)
- PTN (pleiotrophin)
- PTPRR (protein tyrosine phosphatase receptor type R)
- RASAL2 (RAS protein activator like 2)
- RFPL2 (ret finger protein like 2)
- RGCC (regulator of cell cycle)
- SCUBE3 (signal peptide, CUB domain and EGF like domain containing 3)
- SERPINH1 (serpin family H member 1)
- SLN (sarcolipin)
- SMG7 (SMG7 nonsense mediated mRNA decay factor)
- SYNPO (synaptopodin)
- TBCD (tubulin folding cofactor D)
- TCP11L1 (t-complex 11 like 1)
- TGFB2 (transforming growth factor beta 2)
- THSD4 (thrombospondin type 1 domain containing 4)
- TMEFF1 (transmembrane protein with EGF like and two follistatin like domains 1)
- TPR (translocated promoter region, nuclear basket protein)
- WDR33 (WD repeat domain 33)
- WSB1 (WD repeat and SOCS box containing 1)
- ZBTB3 (zinc finger and BTB domain containing 3)
- ZC3H13 (zinc finger CCCH-type containing 13)
- ZNF362 (zinc finger protein 362)

Decreased expression (97):
KLHL36, ZMAT5, DRC4, CDC25A, TRIM25, PSMB9, PCOLCE, FBXL7, CDKN1A, ZXDC, WDR25, SERPINB2, HOXA4, ELP6, CCNE2, HAS2, C11orf68, PLA1A, ZNF107, ITPKA, DEPTOR, SPATA2L, GJC1, ERN2, PFKFB4,
SSBP3, DTL, SLC66A1, RIBC2, ITGB2, POLM, PLCXD1, ARHGEF28, GBX2, FARP2, NCALD, BMP4, ZNF862, RPRM, KCNMB4, ANKZF1, SLC38A10, PRKG2, PADI1, ZFHX3, ADGRB2, NXPH4, CAPN5, ZNF137P, EPN3,
SLC9A8, DDN, ARPIN, DEPDC5, H3C10, CCNE1, SP1, ZDHHC14, E2F8, CNTN1, HDAC11, SPAG4, STON1, CENPT, GMEB1, CHST8, BTBD8, DNAJA4, SCIN, IFI44L, SCARA3, ID1, GRB7, CHRNB1, GUCY1B2,
SLC4A3, IRF2BP1, CNGA1, SMO, ABHD8, C14orf93, SLC2A10, DHRS11, DRC9, HERC5, GPRIN2, TRIM9, PEX26, ORC1, ASIC3, ZNF141, CEBPA, MCC, PACC1, WNT16, CIDEB, ZBTB22

Set: tanespimycin-4450
